Organism: Homo sapiens
Source: CM4AI KOLF21J CRISPRi Gene Perturbation Atlas, Harmonizome

Up-regulated genes (235):
CRYBB2, AGT, RBBP8NL, NTRK1, GPBAR1, UNC93A, AKR1D1, DLL3, TTLL10, RPLP2, EVPL, NSRP1, SCN10A, TNFAIP6, TPTE, GPRC5C, SCEL, EXOC3L1, TMEM247, COX7B2, SPATA31H1, SLC46A3, CTSF, CLRN1, KAZN,
P2RY8, SPAM1, SPMIP11, EPGN, PTGES3, S100A1, CFI, RND3, EDDM3A, CASP4, AIRE, LARGE2, CHAD, MEOX1, ZBTB35, BABAM1, PXT1, EMP1, SLC46A2, UNC13B, DLK2, CDCP2, MIP, VEGFD, FGF17,
PTP4A1, AMIGO1, BATF3, FGD3, FETUB, MRLN, ZBTB25, CIMIP7, GJD4, REG1A, PPP1R27, F13A1, AMPD1, CTDNEP1, WNT7B, PPP2R5A, POLR1G, VCX3A, PROP1, SDR9C7, COL14A1, RGPD3, ZNF740, SVOP, EIF1B,
WFDC13, LY6L, RPE65, ADAT3, NT5DC4, HP, TUFM, MTMR8, SERTM2, MS4A12, SUN3, SIDT1, PUS7L, GDF10, NOX3, CNGB1, HIGD1A, C3orf22, ITGAL, GFY, GJA10, EPHB3, LIPJ, POU2F3, AKR1C1,
GOLGA8J, NKPD1, TEX48, GEMIN6, BSX, OTOP3, ENTPD8, SPEF1, GSTT4, AMD1, CCDC87, SLC6A17, C3AR1, DRC5, CCN6, TEX19, CHRD, HES7, G6PC1, PAX6, LGALS4, CCDC146, FYB1, FAM13A, SRP54,
FBN2, RETNLB, GMNC, STOML3, LYST, CD34, GABRA1, SYTL3, NECTIN4, LYPD1, TMPRSS6, ABI3, ISM2, RNF126, CLDN19, CPOX, CFHR3, ACTR10, ACP1, NUTM2D, KCNMA1, ARGFX, SEZ6L, CMTM2, FAM167A,
HDC, TPH1, PNMA5, PRDM16, CLDN16, INSRR, SPDYE4, ABCB10, GJA3, IRF4, C9orf57, PRB3, OR14K1, ANK1, CYCS, TAS1R2, CLCN1, C10orf67, ZCRB1, SLC22A16, BTBD16, CIMIP4, SCIN, FOLR1, C3orf80,
TBCE, CCDC190, GPR12, FZD1, UPB1, CFAP299, CYP2C9, TRIM31, MYORG, EMILIN1, GPR83, PCDHGA5, COPS7B, COA7, GCM1, F2RL2, PRKAG3, PTGES3L, AGK, DDAH1, EPO, VAMP3, GSTM5, CCDC102A, LILRB4,
KLHL41, LY6H, DNAAF19, LOC107986837, SCN1B, AANAT, DNAAF6, HNRNPA1L2, CLEC18A, SNRPF, NCR3, SCN4A, UNC13C, CFAP184, DQX1, LONRF3, BTNL9, HGD, SNRPA1, SPRR1B, MICOS10, FGF11, USF3, UMODL1, BIRC3,
PTCRA, TIMM17A, OCM, CES3, LANCL3, KLHL30, AZIN2, PLAAT2, COXFA4L3, CTF1

Silenced gene: ARL4C
